Organism: Mus musculus
Source: Enrichr library RNAseq Automatic GEO Signatures Mouse
Set type: genes differentially expressed between conditions of a GEO RNA-seq study

Up-regulated or higher (250):
Iqgap3, Slamf7, Dock2, Kif2c, Serpinb6b, 1700024B05Rik, Sash3, Fgg, Dtl, Laptm5, Cdca3, Knstrn, Myc, Cd52, Irf1, Cd53, Tpx2, Ttk, Kif1a, Spp1, Ms4a4c, Rassf4, Rbmyf3, Cdc25c, Tespa1,
Cep55, Cenpm, P2ry12, Kif18b, Lilra6, Nckap1l, Aoc1, Tyrobp, Hmmr, Glipr1, Mpeg1, Ccnf, Ckap2l, Mgl2, Kif4, Plek, Sbno2, Cdk1, Col1a2, Ccr2, H2-K1, H2-D1, Prc1, Aqp9, Cyth4,
Cfi, Kntc1, Gm9732, Sting1, Xlr5c, Cenpf, Ifngr1, Fyb1, Cxcl9, Cybb, Cdca5, Ccnb1, Mmp2, H2-T10, Pdgfb, Irf4, Sgo1, Nuf2, Cysltr1, Ube2l6, Rasal3, H2-Eb1, Fcer1g, Kifc1, Syt12,
Foxm1, Itgam, Aurkb, Unc93b1, Socs3, Itgb2, Pole, Cd300lb, Rad51, Syndig1, Il34, Icam1, Fcrl2, Foxj1, Pik3r5, Ifi209, Myo1f, RP23-41B18.5, H2-Q7, Phf11b, Lilrb4a, Siglece, Nfkbie, Tlr2, Rbmyf5,
Il1rn, Ltbp2, Ncf2-rs, C3ar1, Ifi205, Card11, Mgp, Ccl7, Racgap1, Btbd17, Aif1, Depdc1a, Cd74, Ccne1, Ankle1, Mki67, Pbk, Bcl2a1d, Birc5, Vcam1, Cd48, Coro1a, Mad2l1, Gbp6, Parpbp,
Ptprc, Npy6r, Fgr, Mmp12, Tcf19, Igtp, Rad51ap1, Stx11, Tmem121, H2-Aa, Esco2, Fcgr4, Stra6, Gbp2b, Cxcl10, C1qa, Col5a2, Fam111a, Ccl17, Cd44, Cdc20, Ms4a7, BC021614, Plk1, Pld4,
Ly9, Iigp1, Klrb1a, Csf2rb2, Rrm2, Top2a, Serping1, Klrk1, Mcm6, Efhd2, Lst1, Kif15, Dcstamp, Klra2, Bub1, Col3a1, Htra3, Lyz2, Ccl22, Rgs10, Serpina3i, Ccl20, Ms4a4b, Cxcl11, Clec7a,
Tgfbi, Ccl9, C1qc, Ca13, Tubb5, H2-Q5, H2-DMb2, Tgtp1, Clec4a1, Rac2, Tspan2, Ctss, Ccnb2, Incenp, Ckap2, Sirpb1a, Col17a1, Serpina3g, Mcm3, Ccna2, Ccl2, H2-M2, Ccr5, Melk, Kif20a,
Col5a3, Rnase6, Kif11, Spn, Ly86, Fgb, Milr1, Mcm5, Itgal, Aurka, C1qb, Oas2, C1ra, C3, Cdca8, Lrrc25, Clec4d, Ankrd1, Samsn1, Clec4a2, Csf1, Pglyrp2, Lyz1, Igsf6, Ctsc,
Clec12a, Sgo2a, Evi2b, Cd14, Gpr18, Mx1, C1s1, Dlgap5, Cx3cr1, Timp1, Lsp1, Oas1g, Evi2a, Serpina10, Hck, Anln, Uhrf1, Cd68, Krt12, Basp1, Nes, Ifi202b, Cdkn3, Acsbg1, Cxcr3

Down-regulated or lower (250):
Sox15, Gsto2, Abhd6, Gm9115, Nabp1, Cables1, Slc4a1, Ric3, Avpr2, Tpbgl, Hmgcr, Adam1a, Clec14a, Thra, Lrrc31, Gnmt, Cisd1, Bdh1, Gm15159, H1f4, Auh, Mgat4a, Rasgrp3, Glt28d2, Txnrd3,
Smpx, Kcnn2, Wscd1, Pld6, Itm2a, Tppp, Ckb, Gm18254, Slc22a7, Prickle4, Mro, Id4, Adck1, Gm16394, Kyat3, Miox, Myh11, Ank2, Pvalb, AI661453, Fndc9, Echdc3, Tssk1, Dnah11, Col4a3,
Peli2, Slc6a7, Nccrp1, Slco1a4, Angpt2, Aqp4, AC132444.6, Tpd52l1, Ptprb, Sycn, Gata2, Lifr, Ldc1, Samd12, Robo3, Mybpc3, Cth, Khk, Slc39a8, Rph3a, Alb, P3h2, Hao2, Corin, Serpina9,
Slc9a8, Cdkl1, Elfn1, Aqp3, Syn2, Prss12, Uncx, Ctxnd1, Ca5a, Fgd5, Tenm2, 1700102P08Rik, Gm42785, Gm15968, Zfp768, Cyp4f14, Slc22a19, Ntf3, Acox2, Tmem204, Afmid, GM17555, Albfm1, Ptger3, Zbtb44,
Daam2, Ly6g6c, Slc6a17, Frem2, Mccc2, Pou3f3, 2610528J11Rik, Afm, C8a, Erg, Sugct, Wfdc15b, Col23a1, Ppp1r1b, Rpl10l, Serpina1f, Ccdc180, Gal3st1, Kcne4, Tyw3, Methig1, Klhl4, Ggct, Kcnj3, AU021092,
Cyp51, Pnma8b, Htr4, Prox1, Spink6, Akap19, Pgap1, Tm7sf2, Mgll, Rab3a, Cpne5, Slc16a4, H1f2, Klhl21, Flt1, Exph5, Tmem207, Tnfsf15, Rsad2, Lmo7, Dclk2, Btnl9, Lrrc66, Gm4617, Elovl6,
Cldn10, Megf9, Ralyl, Reln, Bcar3, Grin3b, Myo5c, Slc22a4, H2ac19, Fcamr, Hapln3, Plekhb1, Acsm1, Sim1, Dmgdh, Ninl, Aadat, D3Ertd751e, Sptbn2, Cwh43, Tff1, Mpped2, Slc2a5, H3c15, Bckdhb,
Perm1, Elavl3, Ldlr, Gpx6, Mfsd2a, Aldoc, Scrg1, Cntn3, Lzts3, Prom2, Cyp2d40, Ankmy1, Gje1, Clcnka, Gm9159, Spata20, Mapk8ip2, Pygl, Dusp15, Npr2, Scgb1c1, Vpreb1a, Mtfp1, Lrp8, Wscd2,
Fa2h, H1f0, Ren1, S100g, Gm4459, Ppp1r1a, Akr1c18, Tmem116, Espnl, Epb41l4b, Tmem86a, Cnnm4, Flvcr2, Tm2d3, Prkn, Slc16a7, Cpne4, Fam107a, Pdzrn4, Tprg1, Cpb2, Gm9361, Slc46a1, Cacnb4, Slc5a10,
Tmem266, Wnk4, Arhgef37, Rhbg, Smad9, Tek, Hsd3b8, 9030619P08Rik, Slc23a1, Por, Gcsh, Mpv17l, Amt, Slc5a6, Gm3788, Lrp4, H2af-ps2, Wasf3, Aqp11, Gpm6a, Foxq1, Pcsk6, Plppr4, Sned1, Magix

Gene set: Col4A3-Knockout Alport Mir-21 Weeks GSE62292 2
Study: GSE62292
